Organism: Homo sapiens
Source: Harmonizome dataset Carcinogenome Chemical Perturbation Carcinogenicity Signatures
Set type: small molecule perturbation
Association: gene-small molecule perturbation associations by differential expression of gene following small molecule perturbation
Measurement: gene expression by L1000 assay

Increased expression (6):
- EIF1AY (eukaryotic translation initiation factor 1A Y-linked)
- KDM5D (lysine demethylase 5D)
- CNRIP1 (cannabinoid receptor interacting protein 1)
- DDX3Y (DEAD-box helicase 3 Y-linked)
- TCFL5 (transcription factor like 5)
- USP9Y (ubiquitin specific peptidase 9 Y-linked)

Decreased expression (12):
- RNF167 (ring finger protein 167)
- BASP1 (brain abundant membrane attached signal protein 1)
- TUBA4A (tubulin alpha 4a)
- KDM5C (lysine demethylase 5C)
- SMC1A (structural maintenance of chromosomes 1A)
- KRT14 (keratin 14)
- ZRSR2 (zinc finger CCCH-type, RNA binding motif and serine/arginine rich 2)
- LOC124905557 (eukaryotic translation initiation factor 1A, X-chromosomal)
- UBA1 (ubiquitin like modifier activating enzyme 1)
- VDAC1 (voltage dependent anion channel 1)
- BLCAP (BLCAP apoptosis inducing factor)
- PUDP (pseudouridine 5'-phosphatase)

Gene list: CRCGN017_MCF10A.TP53.M_24H:F06
c.i. acid red 114 11.27 um perturbation at 24 h in MCF10A.TP53.M (Carcinogenome)
